Organism: Homo sapiens
Source: Harmonizome dataset Tahoe Therapeutics Tahoe 100M Perturbation Atlas
Set type: drug perturbation
Association: gene-drug perturbation associations by differential expression of gene following drug perturbation
Measurement: gene expression by RNA-seq

Increased expression (100):
CD44 ASPH MT2A B2M PLOD2 MYH9 RPS6 GOLGB1 HSP90AB1 TPM3 DCBLD2 HSP90AA1 AKAP9 CCL2 MSN EIF4G2 SERPINE1 ZFP36L1 RND3 APLP2 CDCP1 SRRM2 SPTBN1 RPS8 HIVEP2
RPS3 IGFBP3 RPL37A SEPTIN9 TLN1 MKI67 KTN1 LRRFIP1 RPS2 HNRNPA2B1 HSPA8 NFE2L1 SFTPA2 LDHA NPM1 TAPBP EXT1 CENPF VEGFA TMBIM6 MTHFD2 PPP1R15A TMED9 S100A11 OPTN
RPS12 EIF2AK1 AKAP12 RPS17 ZSWIM6 EGFR DOCK5 FOSB ITGA2 IFI44L KYNU OAS3 PDLIM5 ADAR SON IFITM3 TXNRD1 SHB TMF1 IFIT3 ATP2B1 CREB5 IFI6 HDAC9 RPS19
MYADM NAV2 HDGF HADHA EIF3A RAI14 MGST1 RBBP6 SRGAP1 EIF4G1 BRD2 PDIA6 SET IFIT2 MYOF PRRC2C TFPI RPS4X PDE4D GPC5 ATF3 ETS1 LOC102724023 VIM MSH6

Decreased expression (100):
FRMD4A HSPA5 GPC6 NAMPT TRIO TPT1 AKR1B1 RHEB GAPDH CP MARCHF6 RPS24 RAB10 SPAG9 ZFAND3 CADM1 HSPB1 CTSD ZCCHC7 ICAM1 RAB1A OSBPL3 MKLN1 MDM2 SOD2
PRRC1 TBL1XR1 ANKRD33B ATP13A3 ANKRD10 ARF1 DENND2B PTPRJ GNAS G0S2 DYRK1A ACSL4 EPS8 GFPT1 TPST1 SDCBP GDF15 USP3 HYCC2 CD70 ALDH1A1 ANKRD17 SRPK2 PTBP3 BIRC6
NPEPPS RICTOR SCFD2 ANKRD11 PALS2 RAD21 INSIG1 IARS1 WAC YWHAZ RALA XPR1 NUFIP2 ABCA1 HIF1A CYP1B1 CDK13 FKBP10 UBE2D2 RIPK2 DENND4C FMNL2 SLC5A3 PLEKHB2 KMT2E
UGCG RPLP1 UBE2G1 PTPN12 DLG1 PIK3C2A ZNF207 LTN1 LITAF DDIT4 GRB10 FN1 XPO1 TSC22D2 GNA13 QKI SMURF1 TFG TKT FTL STK17A RAP1B TNKS OLA1 CD82

Gene list: AZD-7648_A498
AZD-7648 perturbation in A498 cell line (Tahoe Therapeutics)
